PLXNB2
Homo sapiens, CM4AI KOLF21J CRISPRi Gene Perturbation Atlas, Harmonizome

Up-regulated genes (215):
ACADL, AGXT2, AMN, ARHGAP36, ATP6V1F, AWAT1, B4GALNT4, BPIFC, BRINP1, BRINP3, BTBD16, C1QTNF7, C1QTNF9, C20orf202, C20orf204, CABP4, CAPN9, CASP10, CASQ2, CATSPER3, CCSER1, CD177, CD22, CD86, CD8B,
CDADC1, CHRM4, CIAO2B, CORO7, CPLX1, CRCP, CSTL1, CYCS, DAW1, DLGAP4, DLK2, DOK2, DQX1, DYDC1, EFCAB11, ENDOU, ENTPD2, EPHA5, ERN2, ETNK2, EXOSC4, EXTL1, FAM180B, FAM240C, FAM43A,
FARP1, FBXL8, FCMR, FCRL5, FGF17, FHL2, GCKR, GEMIN7, GJA9, GLUD2, GNG5B, GOLGA8R, GPR12, GPR149, GRXCR1, GSTT2, GSTT4, GTSF1, H2BC1, H2BC11, H4C15, HAS1, HEPH, HES3, HINT3,
HNF4A, HNRNPUL1, HRG, HSPB1, HSPB6, HSPB9, HTR1B, HTR3C, IER5L, IL18R1, IL40, IMPG2, IRGM, ISL2, KCND2, KCNE1, KCNS2, KISS1R, KRT15, LAMP3, LBHD1, LDOC1, LIPJ, LOC124900192, LOC124905976,
LOXHD1, LRRC24, LRRIQ3, LRRK2, MAD1L1, MAGEB16, MANSC4, MAPK11, MIP, MORN5, MPV17L2, MRC1, MYO16, MZB1, NBPF8, NCF1, NHERF4, NPIPA8, NPY2R, OR10A4, OR13C3, OR13G1, OR4N2, OR52K1, OR56A4,
OR9A4, OSR1, OSTF1, OTOP2, OXER1, PLA2G4D, PLB1, PLEKHA4, PNMA8B, PNPLA1, POGLUT3, PON1, POTEI, PPIP5K2, PPP1R1B, PPP1R21, PRAF2, PROKR1, PRSS22, PRSS38, PSG3, PSKH2, PSMD12, PTGES3L, PTH2,
PTPRQ, RAB40AL, RAG2, RARA, RB1CC1, RHCG, RIPPLY2, RPA4, RSPO3, RUMY3, S100A14, SAA1, SCIN, SCN10A, SERPINB3, SERTAD4, SFTPD, SGPP2, SHC2, SLC12A3, SLC24A4, SLC39A5, SLC3A2, SLC5A12, SLC6A12,
SMIM35, SOX30, SPHK1, SRP14, SSX3, ST18, ST8SIA4, STOML3, STYXL2, SULT1A4, SYDE1, TAAR6, TBC1D3L, TFF2, TIMM50, TMEM229B, TMEM238L, TMEM82, TMPRSS4, TNFRSF19, TNFRSF4, TNFSF4, TNIP3, TOR4A, TRHR,
TSHZ1, TTC16, TTLL2, UBE2M, UCP1, UNC13C, WFDC1, YPEL5, YY2, ZAR1L, ZMYND15, ZNF202, ZNF578, ZNF583, ZNG1F
